# Fluocinolone Acetonide-2.5 mg/kg in Corn Oil-Rat-Heart-1d

Organism: Rattus norvegicus
Source: Enrichr library DrugMatrix
Set type: genes differentially expressed in rat or human cells and tissues after a compound
Resource: https://ntp.niehs.nih.gov/drugmatrix/

Up-regulated or higher (303):
Srsf5, Mcee, Ppp3r1, Ntmt1, Rps3a, Hspb6, Atf3, Pmpca, Ttc19, Etf1, Adamts1, Anp32a, Gyg1, Clpp, Psmb3, Aqp7, Hspb8, Slc2a4, Kcnk3, Bag6, Mtus1, Serpina3n, Cox17, Ndufb10, Ramp2,
Mrps18b, Slc25a3, Klc4, Itga7, Usp18, Timp4, Tns1, Mcrip2, Lgals3, Crat, Nudt7, Cryab, Pnpla2, Tnni3, Zfp36, Sert1, Gc, Bsg, Popdc1, Dnajc15, Acta1, LOC120101643, Git1, Polr2c, Serpina3c,
Cebpd, Hspb7, Slain2, Gal, Obscn, Plcd3, Eci3, Csrp3, Atp1b1, Adprhl1, Sertad1, Ndufb8, Pitpnb, Mfge8, Pnpt1, Ldhb, Iqsec2, Hcfc1r1, Isca1, Fhl2, Smtn, Arfgef1, Acox1, Dcxr, Fkbp5,
Dnpep, Lamtor1, Cep128, Bola3, Irf9, Ndufa10l1, Sorbs2, Urgcp, Rsad2, Pkp2, Dennd5a, Myh9, Smyd2, Baiap2, Plin3, Ppp1r12c, Eif5, Vdac2, Tnfrsf12a, Rasl10b, Idh3g, Naxe, Rnf139, Pacsin2, Lrg1,
Slc35f5, Tfrc, Cmtr1, Sae1, Lamb2, Rrad, Fhl1, Slc25a20, Sp110, Lrpprc, Wsb2, Ptgds, Slc25a4, Clic5, Trim72, Shank3, Mybpc3, Gadd45a, Samm50, Tmem14c, Lypla1, Sgta, Slc16a1, Psme1, Txnip,
G0s2, Cmpk2, Oas1k, Shisa5, Rps15, Cyp2e1, C1qb, Ezr, Pgam1, Selenop, Prdx2, Enc1, Cavin3, Casq2, Samd9, Anxa5, Gja1, Rexo2, Cox10, Ifit2, Hacd2, Phldb1, Btg2, Hadhb, Alb,
RGD1565889, Abra, Lgals3bp, Smad5, Irf7, Fitm1, Dsp, Arhgap10, Unc119, Atp5mc2, Pcca, Pccb, RGD1309362, Psmd11, S100a1, Nlgn2, Tnip1, Hacd1, Pdk1, Immt, Uso1, Fam107a, Tle5, RGD1561181, Ndrg1,
Mrps25, Serping1, Cd36, Card19, Cox14, Gpihbp1, Xdh, Oasl, Ndrg4, Fh, Slc4a3, Sult1e1, Arid2, Clk4, Hipk1, Gfpt2, Cdip1, Trak2, Slc7a6, Upp1, Lmcd1, Ubqln1, Acads, Ube2l6, Cdkn1a,
Sult1a1, Plec, Rpl10, Etnk1, Esam, Ppp1cc, Nedd8, C1qc, Ndufaf8, Ctsd, Ola1, Coa5, Dot1l, Ivns1abp, Fbxw5, Fads3, Acadvl, Hipk2, Cisd3, Mypn, Fth1, Nisch, Plat, Ndufs7, Hk1,
Cuta, Atp5mf, Acadm, Fmc1, Pdlim3, Eif2s1, Tst, Gda, HIST1H4B, Chkb, Xirp1, Ciapin1, Psmd3, Fam111a, LOC100910973, Dus1l, Rpl6, Psmb7, Idh3a, Nnt, Igfbp3, Ppp1cb, Cxcl10, P4ha2, Pdrg1,
Tnnt2, Mrpl45, Arhgap44, Irf1, Chchd3, Crym, Alas1, Rab11a, Pdk4, Penk, Stat2, Mlycd, Arhgap21, Cpt1b, Cpd, Pttg1ip, Hmox1, Sptbn1, Trir, Tln1, Slc22a18, Slc12a7, Grpel1, Echs1, Atp5pb,
Prodh1, Tgm2, Hp, Cpt2, Ipo13, Lrp1, Phlda1, Orm1, Kmt2b, Tmem50b, Cox6a2, Rack1, Ifit3, Apoo, Atp5f1d, Hspa8, Apoc1, Tubb4b, Ccng1, Lamp1, Id1, Rbpms, Cyp4b1, Rangrf, Mfn1,
Cox5a, Helz2, Itgb1bp2

Down-regulated or lower (296):
Cav1, Tigar, Cops9, Dcn, Postn, Cd48, Anapc5, Psmd2, Sub1, Hand1, Ndufb11, Perp, Efr3a, Atp5mc3, Cycs, Gtf2h5, Ybx1, Mrps35, S100a16, Hibadh, Kdelr2, Tpm1, P4hb, Hrc, Dnajc9,
Secisbp2l, Inhbe, Tpm4, Slco2b1, Fundc1, Btbd1, Selenow, Tsc22d4, Mrps7, Tmed2, Auh, Popdc2, Marcks, Hsbp1, Retsat, Cyb5b, Ckm, Rnf130, Selenof, Ehd4, Fbln5, Sypl1, Btf3, Atp5f1a, Hprt1,
Cr1l, Stard7, Rps20, Rtl8a, Glul, Tmem38a, Spop, Nap1l4, Tspan3, Cox8b, Tagln2, Ankrd10, Zfand6, Larp4b, Rps8, Scn7a, Htra3, Hspe1, Tspan12, Nfib, Actr10, Tln2, Sparc, Ddx6, Actn2,
Zeb1, Nme2, Tppp3, Ctnnal1, Efnb3, Klc1, C1qbp, Glod5, Rere, Loxl1, Myadm, Kcna2, Folr1, Mrps28, Ybx3, Nid2, Doc2g, Fam76a, Plcg1, Bckdhb, LOC685548, Trappc13, Tcf4, Stmn1, Ndufa5,
Cdh13, Rcan2, Ccdc141, Gpcpd1, Rpl23, Pcolce, Ppp2ca, Acaa2, Psma4, Wls, Pofut2, Ltbp4, Ywhah, Tmcc2, Ccni, Mmp2, Dlg1, Hmgb1, Mtmr2, Qki, Col6a1, Mrps12, Gbe1, Mfap5, Park7,
Selenoh, Pts, Clu, Pde4dip, Lage3, Pcbp1, Hnrnpm, Inha, Ndufv2, Faap24, Ddit4l, Ube2b, Sorbs1, Pacc1, Gask1b, Mfn2, Calm2, Cs, Mef2a, Ciao2b, Man1c1, Snx5, Gdi2, Txlnb, Snrpb,
Dusp7, Pgk1, Tbca, Sh3bgr, Tmem82, Aldh6a1, Nrep, Cpne3, Pole4, Cdc42, Snw1, Raly, Ibsp, Tmem65, Uqcrh, Inpp5a, Dyrk2, Col4a5, Vdac3, Sdhd, Pklr, Cxxc5, Bhlhe41, Pecr, Ndufb7,
Akt1, Igfbp5, Cfl1, Krcc1, Ubl3, Mylk3, Nipsnap1, Pabir1, Son, Tceal8, Mxd4, Ankrd13c, Sparcl1, Rbm18, Uqcrc2, Lamb1, Uba2, Calm3, Clic2, Timm10, Bzw2, Slc4a1ap, Rrp7a, Acta2, Pxdn,
Mgp, Tubb5, Rhoc, Ndufs6, Col14a1, Rpsa, Adora3, Plxnd1, Sf3b2, Atp5f1c, Col6a3, Ldhal1, Ece1, Tacr1, Ndufb5, Cavin1, Adamtsl4, Tmem204, Ndufs2, Txn1, Lix1l, Ndufa3, Stat3, Arl8b, Ppp1r3c,
Hnrnpk, Dync1i2, Prkar1a, Cxcl12, Eln, RT1-Da, Fndc1, Cdv3l1, Zfyve21, Taldo1, Lum, Vim, Esd, Mrpl41, Arl2bp, Jade1, Plbd2, Rbp1, Col5a1, Gpc1, Chpt1, Rnpep, Tmod3, S100a4, Cd74,
Rpp14, Luc7l2, Mrfap1, Ran, Rps19, Cul3, Rarres2, Plpp7, Sdcbp, Apln, Pon2, Akr1b1, Vegfa, Tnfsf12, Tsen34, Mdh2, Zc3h15-ps3, Lrrc4b, Depp1, LOC690109, Hmgn1, Dynll1, Ugp2, Itm2c, Dnaja2,
Babam2, Cdc50a, Etfb, Mpc1, Arf4, Maf1, Hypk, Ccdc80, Rcn3, Rbbp7, Itgbl1, Snrnp27, Sgcb, Gypc, Cnn3, Bri3, Pyroxd2, Clta, Tyrobp, Dusp2, Nudt4
